Organism: Homo sapiens
Source: Harmonizome dataset DeepCoverMOA Drug Mechanisms of Action
Set type: drug perturbation
Association: gene-small molecule associations by differential expression of gene following small molecule perturbation
Measurement: protein expression by mass spectrometry

High expression (99):
DLST, COL12A1, COL18A1, CCNE2, ENO1, COQ4, PMFBP1, TULP4, PFKFB4, COQ5, PCLAF, LYRM4, KDM3A, GCSH, COX19, P4HA1, PCSK5, CASKIN1, SFI1, RRM2, NOLC1, TFAP2E, RNF220, MYBL2, ANLN,
GMNN, IFT43, NR2F2, KLF10, METAP2, MB21D2, MRPL50, SKA2, SP100, AEBP2, WNT16, JAG2, CALU, CLSPN, CCNB1, TMX4, TXNDC5, MDM2, ZBTB43, ZBTB24, MAD2L1BP, SUMO2, LRFN4, CCNA2, ETS2,
ZNF292, AASS, CCNE1, SLC35C1, DONSON, JAK2, TM7SF3, TACC3, RELT, C15orf61, SUPT4H1, RNF166, TFR2, VCAN, EFHD2, XRCC3, AEN, MADD, FANCC, TLCD4, CDC7, ATXN7L3B, MEF2D, MEGF8, RNFT2,
NAF1, FANCM, KIF22, KAT6B, TK1, RAD51, RPL26, TIPIN, CBX2, UBE2T, EIF5A2, ZNF624, CDCA5, BICRA, SLBP, ALDOC, PLD6, CPA4, JMJD8, EEF1A1, SIMC1, NCAM1, MIS18A, ANKRD16

Low expression (100):
- CELSR3 (cadherin EGF LAG seven-pass G-type receptor 3)
- NTHL1 (nth like DNA glycosylase 1)
- AZGP1 (alpha-2-glycoprotein 1, zinc-binding)
- CISD3 (CDGSH iron sulfur domain 3)
- METTL17 (methyltransferase like 17)
- FECH (ferrochelatase)
- MUTYH (mutY DNA glycosylase)
- CIAO3 (cytosolic iron-sulfur assembly component 3)
- SDHB (succinate dehydrogenase complex iron sulfur subunit B)
- PPAT (phosphoribosyl pyrophosphate amidotransferase)
- FTH1 (ferritin heavy chain 1)
- PIF1 (PIF1 5'-to-3' DNA helicase)
- ELP3 (elongator acetyltransferase complex subunit 3)
- SLC39A11 (solute carrier family 39 member 11)
- NDUFA11 (NADH:ubiquinone oxidoreductase subunit A11)
- NPHP3 (nephrocystin 3)
- E2F7 (E2F transcription factor 7)
- ZBTB41 (zinc finger and BTB domain containing 41)
- B4GALT5 (beta-1,4-galactosyltransferase 5)
- NDUFS1 (NADH:ubiquinone oxidoreductase core subunit S1)
- FTL (ferritin light chain)
- PIP (prolactin induced protein)
- NDUFS7 (NADH:ubiquinone oxidoreductase core subunit S7)
- SDHC (succinate dehydrogenase complex subunit C)
- NDUFS8 (NADH:ubiquinone oxidoreductase core subunit S8)
- CISD1 (CDGSH iron sulfur domain 1)
- LIAS (lipoic acid synthetase)
- CKM (creatine kinase, M-type)
- NDUFV2 (NADH:ubiquinone oxidoreductase core subunit V2)
- CASP10 (caspase 10)
- HMOX1 (heme oxygenase 1)
- NDUFA7 (NADH:ubiquinone oxidoreductase subunit A7)
- PLD1 (phospholipase D1)
- POLD1 (DNA polymerase delta 1, catalytic subunit)
- IFITM3 (interferon induced transmembrane protein 3)
- ALAS1 (5'-aminolevulinate synthase 1)
- CD63 (CD63 molecule)
- RGL3 (ral guanine nucleotide dissociation stimulator like 3)
- PNKD (PNKD metallo-beta-lactamase domain containing)
- HIPK1 (homeodomain interacting protein kinase 1)
- HM13 (histocompatibility minor 13)
- APOB (apolipoprotein B)
- MAK16 (MAK16 homolog)
- SDHA (succinate dehydrogenase complex flavoprotein subunit A)
- PRIM2 (DNA primase subunit 2)
- NDUFA12 (NADH:ubiquinone oxidoreductase subunit A12)
- BPTF (bromodomain PHD finger transcription factor)
- NDUFS6 (NADH:ubiquinone oxidoreductase subunit S6)
- SNRNP27 (small nuclear ribonucleoprotein U4/U6.U5 subunit 27)
- POLR3F (RNA polymerase III subunit F)
- TEX15 (testis expressed 15, meiosis and synapsis associated)
- ARHGEF35 (Rho guanine nucleotide exchange factor 35)
- ADAMTS7 (ADAM metallopeptidase with thrombospondin type 1 motif 7)
- POLE (DNA polymerase epsilon, catalytic subunit)
- FDX1 (ferredoxin 1)
- NDUFS5 (NADH:ubiquinone oxidoreductase subunit S5)
- ZNF513 (zinc finger protein 513)
- TMCC3 (transmembrane and coiled-coil domain family 3)
- CCAR2 (cell cycle and apoptosis regulator 2)
- ERICH5 (glutamate rich 5)
- DPH1 (diphthamide biosynthesis 1)
- ZBTB45 (zinc finger and BTB domain containing 45)
- NDUFV1 (NADH:ubiquinone oxidoreductase core subunit V1)
- DDX12P (DEAD/H-box helicase 12, pseudogene)
- MRPS21 (mitochondrial ribosomal protein S21)
- BTBD8 (BTB domain containing 8)
- TAPT1 (transmembrane anterior posterior transformation 1)
- TNFRSF1A (TNF receptor superfamily member 1A)
- IFIT1 (interferon induced protein with tetratricopeptide repeats 1)
- STEAP2 (STEAP2 metalloreductase)
- ANAPC11 (anaphase promoting complex subunit 11)
- SPCS1 (signal peptidase complex subunit 1)
- RASSF3 (Ras association domain family member 3)
- TOR3A (torsin family 3 member A)
- CYCS (cytochrome c, somatic)
- MT-ND5 (mitochondrially encoded NADH dehydrogenase 5)
- MRPS18C (mitochondrial ribosomal protein S18C)
- TAF1D (TATA-box binding protein associated factor, RNA polymerase I subunit D)
- TNFRSF10B (TNF receptor superfamily member 10b)
- PSMD4 (proteasome 26S subunit ubiquitin receptor, non-ATPase 4)
- NDUFS4 (NADH:ubiquinone oxidoreductase subunit S4)
- FBXL4 (F-box and leucine rich repeat protein 4)
- MTRES1 (mitochondrial transcription rescue factor 1)
- PPARD (peroxisome proliferator activated receptor delta)
- ITGAM (integrin subunit alpha M)
- ZDHHC23 (zDHHC palmitoyltransferase 23)
- EPHA5 (EPH receptor A5)
- MKX (mohawk homeobox)
- APOLTP (apolipoprotein lipid transfer particle homolog)
- S100A5 (S100 calcium binding protein A5)
- MID1IP1 (MID1 interacting protein 1)
- AKNA (AT-hook transcription factor)
- TAX1BP1 (Tax1 binding protein 1)
- MTERF2 (mitochondrial transcription termination factor 2)
- TYMP (thymidine phosphorylase)
- SAYSD1 (SAYSVFN motif domain containing 1)
- NDUFC2 (NADH:ubiquinone oxidoreductase subunit C2)
- POLR3C (RNA polymerase III subunit C)
- TMEM208 (transmembrane protein 208)
- MYH7B (myosin heavy chain 7B)

Gene list: Eltrombopag
Link: https://pubchem.ncbi.nlm.nih.gov/compound/135449332
